Gene set: LJP005 A375 24H-BX-912-10
Species: Homo sapiens
Database: Enrichr library LINCS L1000 Chem Pert
Set type: genes differentially expressed after treatment with a drug or compound
Resource: https://clue.io/

Up-regulated or higher (96):
- ABHD4 (abhydrolase domain containing 4, N-acyl phospholipase B)
- ACTG2 (actin gamma 2, smooth muscle)
- ADD3 (adducin 3)
- ANXA4 (annexin A4)
- ASNS (asparagine synthetase (glutamine-hydrolyzing))
- ASS1 (argininosuccinate synthase 1)
- ATF3 (activating transcription factor 3)
- BCAT1 (branched chain amino acid transaminase 1)
- BCL3 (BCL3 transcription coactivator)
- BLCAP (BLCAP apoptosis inducing factor)
- BLNK (B cell linker)
- BTG2 (BTG anti-proliferation factor 2)
- C1orf115 (chromosome 1 open reading frame 115)
- CARS1 (cysteinyl-tRNA synthetase 1)
- CD36 (CD36 molecule (CD36 blood group))
- CD55 (CD55 molecule (Cromer blood group))
- CDKN1A (cyclin dependent kinase inhibitor 1A)
- CES2 (carboxylesterase 2)
- CHAC1 (ChaC glutathione specific gamma-glutamylcyclotransferase 1)
- DDB2 (damage specific DNA binding protein 2)
- DENND1B (DENN domain containing 1B)
- DHRS7 (dehydrogenase/reductase 7)
- DNAJB2 (DnaJ heat shock protein family (Hsp40) member B2)
- DNAJB6 (DnaJ heat shock protein family (Hsp40) member B6)
- DSG3 (desmoglein 3)
- DYRK3 (dual specificity tyrosine phosphorylation regulated kinase 3)
- EFNA1 (ephrin A1)
- EPRS1 (glutamyl-prolyl-tRNA synthetase 1)
- ESR1 (estrogen receptor 1)
- FABP4 (fatty acid binding protein 4)
- FAM13A (family with sequence similarity 13 member A)
- FAS (Fas cell surface death receptor)
- FDXR (ferredoxin reductase)
- FOLR1 (folate receptor alpha)
- FOSB (FosB proto-oncogene, AP-1 transcription factor subunit)
- GADD45A (growth arrest and DNA damage inducible alpha)
- GDF15 (growth differentiation factor 15)
- GPNMB (glycoprotein nmb)
- H2AC6 (H2A clustered histone 6)
- HMOX1 (heme oxygenase 1)
- HOXB2 (homeobox B2)
- HOXB6 (homeobox B6)
- IFRD1 (interferon related developmental regulator 1)
- IGF1R (insulin like growth factor 1 receptor)
- INPP1 (inositol polyphosphate-1-phosphatase)
- ITFG1 (integrin alpha FG-GAP repeat containing 1)
- KIZ (kizuna centrosomal protein)
- KRT15 (keratin 15)
- KRT17 (keratin 17)
- LY6E (lymphocyte antigen 6 family member E)
- MAGEA12 (MAGE family member A12)
- MAGEA3 (MAGE family member A3)
- MAGEA6 (MAGE family member A6)
- MDM2 (MDM2 proto-oncogene)
- MXRA5 (matrix remodeling associated 5)
- NEAT1 (nuclear paraspeckle assembly transcript 1)
- NELL2 (neural EGFL like 2)
- NINJ1 (ninjurin 1)
- NOTCH1 (notch receptor 1)
- NUPR1 (nuclear protein 1, transcriptional regulator)
- PCK2 (phosphoenolpyruvate carboxykinase 2, mitochondrial)
- PDCD4 (programmed cell death 4)
- PDLIM5 (PDZ and LIM domain 5)
- PERP (p53 apoptosis effector related to PMP22)
- PIK3C2B (phosphatidylinositol-4-phosphate 3-kinase catalytic subunit type 2 beta)
- PLCB4 (phospholipase C beta 4)
- PLEKHA5 (pleckstrin homology domain containing A5)
- PLXNB2 (plexin B2)
- PRUNE2 (prune homolog 2 with BCH domain)
- PSAT1 (phosphoserine aminotransferase 1)
- PYCARD (PYD and CARD domain containing)
- RGS5 (regulator of G protein signaling 5)
- RHOV (ras homolog family member V)
- RIOK3 (RIO kinase 3)
- RND3 (Rho family GTPase 3)
- RPS27L (ribosomal protein S27 like)
- RRAD (RRAD, Ras related glycolysis inhibitor and calcium channel regulator)
- SCNN1A (sodium channel epithelial 1 subunit alpha)
- SCPEP1 (serine carboxypeptidase 1)
- SESN1 (sestrin 1)
- SIDT2 (SID1 transmembrane family member 2)
- SLC7A11 (solute carrier family 7 member 11)
- STOM (stomatin)
- SULT1A1 (sulfotransferase family 1A member 1)
- TCEA2 (transcription elongation factor A2)
- TIGAR (TP53 induced glycolysis regulatory phosphatase)
- TMEM135 (transmembrane protein 135)
- TMT1A (thiol methyltransferase 1A)
- TNFRSF10B (TNF receptor superfamily member 10b)
- TOB1 (transducer of ERBB2, 1)
- TRIAP1 (TP53 regulated inhibitor of apoptosis 1)
- TRIM22 (tripartite motif containing 22)
- VDAC1 (voltage dependent anion channel 1)
- YARS1 (tyrosyl-tRNA synthetase 1)
- ZMAT3 (zinc finger matrin-type 3)
- ZNF91 (zinc finger protein 91)

Down-regulated or lower (69):
- ALDOC (aldolase, fructose-bisphosphate C)
- ATAD2 (ATPase family AAA domain containing 2)
- AURKB (aurora kinase B)
- C2CD2 (C2 calcium dependent domain containing 2)
- CALR (calreticulin)
- CBFB (core-binding factor subunit beta)
- CCNA2 (cyclin A2)
- CCNB1 (cyclin B1)
- CCNE2 (cyclin E2)
- CCNF (cyclin F)
- CDC25A (cell division cycle 25A)
- CDC45 (cell division cycle 45)
- CDC6 (cell division cycle 6)
- CDCA4 (cell division cycle associated 4)
- CDK1 (cyclin dependent kinase 1)
- CEP55 (centrosomal protein 55)
- COL4A2 (collagen type IV alpha 2 chain)
- COL6A2 (collagen type VI alpha 2 chain)
- CYBA (cytochrome b-245 alpha chain)
- CYCS (cytochrome c, somatic)
- DKK1 (dickkopf Wnt signaling pathway inhibitor 1)
- DNAJC9 (DnaJ heat shock protein family (Hsp40) member C9)
- DTL (denticleless E3 ubiquitin protein ligase adapter)
- EREG (epiregulin)
- FEN1 (flap structure-specific endonuclease 1)
- GINS2 (GINS complex subunit 2)
- H2AX (H2A.X variant histone)
- HAT1 (histone acetyltransferase 1)
- HMGA2 (high mobility group AT-hook 2)
- HMGB2 (high mobility group box 2)
- KIF14 (kinesin family member 14)
- LCN2 (lipocalin 2)
- LMNB1 (lamin B1)
- LMNB2 (lamin B2)
- MAD2L1 (mitotic arrest deficient 2 like 1)
- MARCKSL1 (MARCKS like 1)
- MCM10 (minichromosome maintenance 10 replication initiation factor)
- MCM4 (minichromosome maintenance complex component 4)
- MCM5 (minichromosome maintenance complex component 5)
- MCM7 (minichromosome maintenance complex component 7)
- MELK (maternal embryonic leucine zipper kinase)
- MEX3D (mex-3 RNA binding family member D)
- MLLT11 (MLLT11 transcription factor 7 cofactor)
- MMP12 (matrix metallopeptidase 12)
- MYB (MYB proto-oncogene, transcription factor)
- NAV3 (neuron navigator 3)
- P4HA1 (prolyl 4-hydroxylase subunit alpha 1)
- PEA15 (proliferation and apoptosis adaptor protein 15)
- PFKP (phosphofructokinase, platelet)
- PLAU (plasminogen activator, urokinase)
- PLOD2 (procollagen-lysine,2-oxoglutarate 5-dioxygenase 2)
- POLE2 (DNA polymerase epsilon 2, accessory subunit)
- RFC5 (replication factor C subunit 5)
- RNASEH2A (ribonuclease H2 subunit A)
- RRM2 (ribonucleotide reductase regulatory subunit M2)
- SLC16A3 (solute carrier family 16 member 3)
- SLC37A4 (solute carrier family 37 member 4)
- SPC25 (SPC25 component of NDC80 kinetochore complex)
- STMN1 (stathmin 1)
- SYNCRIP (synaptotagmin binding cytoplasmic RNA interacting protein)
- TAGLN2 (transgelin 2)
- TIAM1 (TIAM Rac1 associated GEF 1)
- TNC (tenascin C)
- TPM4 (tropomyosin 4)
- TUBB (tubulin beta class I)
- TUBB3 (tubulin beta 3 class III)
- TUBB4B (tubulin beta 4B class IVb)
- UBE2C (ubiquitin conjugating enzyme E2 C)
- VRK1 (VRK serine/threonine kinase 1)
